Salicylic acid_SNU-423
Homo sapiens, Harmonizome dataset Tahoe Therapeutics Tahoe 100M Perturbation Atlas

Salicylic acid perturbation in SNU-423 cell line (Tahoe Therapeutics)

Set type: drug perturbation
Association: gene-drug perturbation associations by differential expression of gene following drug perturbation
Measurement: gene expression by RNA-seq

Increased expression (100):
- VEGFA (vascular endothelial growth factor A)
- TRIO (trio Rho guanine nucleotide exchange factor)
- GBE1 (1,4-alpha-glucan branching enzyme 1)
- IGFN1 (immunoglobulin like and fibronectin type III domain containing 1)
- KCNMA1 (potassium calcium-activated channel subfamily M alpha 1)
- MYH9 (myosin heavy chain 9)
- NAV2 (neuron navigator 2)
- ASPH (aspartate beta-hydroxylase)
- IQCJ-SCHIP1 (IQCJ-SCHIP1 readthrough)
- HDAC9 (histone deacetylase 9)
- MSN (moesin)
- AGAP1 (ArfGAP with GTPase domain, ankyrin repeat and PH domain 1)
- COL6A3 (collagen type VI alpha 3 chain)
- NDRG1 (N-myc downstream regulated 1)
- CDH13 (cadherin 13)
- MACF1 (microtubule actin crosslinking factor 1)
- DUSP10 (dual specificity phosphatase 10)
- ZMIZ1 (zinc finger MIZ-type containing 1)
- HIVEP2 (HIVEP zinc finger 2)
- PRELID2 (PRELI domain containing 2)
- FNIP1 (folliculin interacting protein 1)
- MYOF (myoferlin)
- COL5A1 (collagen type V alpha 1 chain)
- SEPTIN9 (septin 9)
- INTS6 (integrator complex subunit 6)
- APLP2 (amyloid beta precursor like protein 2)
- FRMPD4 (FERM and PDZ domain containing 4)
- TMEM132D (transmembrane protein 132D)
- RND3 (Rho family GTPase 3)
- CCNL1 (cyclin L1)
- PDE10A (phosphodiesterase 10A)
- BRD2 (bromodomain containing 2)
- HNRNPA2B1 (heterogeneous nuclear ribonucleoprotein A2/B1)
- FMNL2 (formin like 2)
- HMGA2 (high mobility group AT-hook 2)
- COL7A1 (collagen type VII alpha 1 chain)
- FNDC3B (fibronectin type III domain containing 3B)
- SOD2 (superoxide dismutase 2)
- GRIN2A (glutamate ionotropic receptor NMDA type subunit 2A)
- SDK1 (sidekick cell adhesion molecule 1)
- ZSWIM6 (zinc finger SWIM-type containing 6)
- RAD51B (RAD51 paralog B)
- ABL2 (ABL proto-oncogene 2, non-receptor tyrosine kinase)
- CEP250 (centrosomal protein 250)
- PPP1R15A (protein phosphatase 1 regulatory subunit 15A)
- PPARD (peroxisome proliferator activated receptor delta)
- TIMP2 (TIMP metallopeptidase inhibitor 2)
- SFPQ (splicing factor proline and glutamine rich)
- PCBP3 (poly(rC) binding protein 3)
- STC2 (stanniocalcin 2)
- BACE2 (beta-secretase 2)
- TNS3 (tensin 3)
- EFNA5 (ephrin A5)
- LAMC1 (laminin subunit gamma 1)
- ARFGEF3 (ARFGEF family member 3)
- HILPDA (hypoxia inducible lipid droplet associated)
- DOCK5 (dedicator of cytokinesis 5)
- TPM3 (tropomyosin 3)
- WWOX (WW domain containing oxidoreductase)
- YEATS2 (YEATS domain containing 2)
- EGFR (epidermal growth factor receptor)
- SQSTM1 (sequestosome 1)
- SPOCK1 (SPARC (osteonectin), cwcv and kazal like domains proteoglycan 1)
- ENO2 (enolase 2)
- EPB41L2 (erythrocyte membrane protein band 4.1 like 2)
- MCL1 (MCL1 apoptosis regulator, BCL2 family member)
- SLC8A1 (solute carrier family 8 member A1)
- RAB7A (RAB7A, member RAS oncogene family)
- MAGI2 (membrane associated guanylate kinase, WW and PDZ domain containing 2)
- MMP12 (matrix metallopeptidase 12)
- FAM219A (family with sequence similarity 219 member A)
- P4HB (prolyl 4-hydroxylase subunit beta)
- SPSB1 (splA/ryanodine receptor domain and SOCS box containing 1)
- DTNA (dystrobrevin alpha)
- COL27A1 (collagen type XXVII alpha 1 chain)
- PDE4D (phosphodiesterase 4D)
- SIPA1L1 (signal induced proliferation associated 1 like 1)
- ITPR1 (inositol 1,4,5-trisphosphate receptor type 1)
- C3 (complement C3)
- ATXN1 (ataxin 1)
- NFE2L1 (NFE2 like bZIP transcription factor 1)
- JARID2 (jumonji and AT-rich interaction domain containing 2)
- HNRNPC (heterogeneous nuclear ribonucleoprotein C)
- ANXA1 (annexin A1)
- SMG1 (SMG1 nonsense mediated mRNA decay associated PI3K related kinase)
- PPFIA4 (PPFI scaffold protein A4)
- ZNF638 (zinc finger protein 638)
- DSCAM (DS cell adhesion molecule)
- SOX9 (SRY-box transcription factor 9)
- NEDD4L (NEDD4 like E3 ubiquitin protein ligase)
- HNRNPA1 (heterogeneous nuclear ribonucleoprotein A1)
- PPP1R18 (protein phosphatase 1 regulatory subunit 18)
- SLC2A3 (solute carrier family 2 member 3)
- COL6A2 (collagen type VI alpha 2 chain)
- LDHA (lactate dehydrogenase A)
- GLS2 (glutaminase 2)
- ZHX2 (zinc fingers and homeoboxes 2)
- SHB (SH2 domain containing adaptor protein B)
- EVC (EvC ciliary complex subunit 1)
- MLPH (melanophilin)

Decreased expression (100):
GAPDH, VIM, FN1, NAMPT, DCBLD2, FRMD4A, HIF1A, BICC1, MARCKS, PHLDB2, UGCG, GLIS3, FTH1, THBS1, ANXA2, SCD, LOC112694756, FTL, ZFAND3, ELL2, EIF1, PNRC1, TUBB, PGK1, IGFBP3,
TMSB10, GNAS, IER3, RPS24, IFIT3, MKI67, RPLP1, RTN4, OSMR, UBC, KPNB1, KLF6, CDCP1, NCOA7, RPS6, RPL12, TNNC1, AHNAK, ARL6IP1, TXNRD1, VCL, HLA-E, TPT1, WSB1, ZMYND8,
CD44, ANLN, ITGB1, IGFBP7, RPL32, DCBLD1, TANC2, RPLP0, TOP2A, RPL35A, PABPC1, IL6, PALM2AKAP2, HLA-B, PAPPA, SLC38A2, RPL19, SBF2, ZNFX1, SCAF11, CASK, CDK17, PALLD, RUNX2, EHBP1,
KDM3A, MAP4, NIPBL, HDAC8, TKT, RPL26, RPS8, P4HA2, NR3C1, FRMD5, NHS, KYNU, PTMA, QKI, RACK1, PTPRK, ITCH, DLG1, ACSL4, SLC38A1, SRGN, NT5C2, GREM1, COL1A2, ARPC2
